Gene list: 7d NIC
Species: Rattus norvegicus
Database: Enrichr library TG GATES 2020
Set type: genes differentially expressed in rat or human cells and tissues after a compound
Resource: https://toxico.nibiohn.go.jp/english/

Genes (184):
Ahsp, Aif1, Ammecr1l, Anxa3, Ap1s2, Apobec1, Apol7b-ps1, Apol9a, Arhgef26, Atad2, Tat, Bcl11b, Bcl6, Capg, Casp1, Ccl5, Ccl6, Ccnd1, Ccr5, Cd163, Cd200r1l, Cd300a, Cd3d, Cd3e, Cd3g,
Cd53, Cd5l, Cd74, Cd8a, Cep170, Ces1c, Clcn6, Clec2d2l2, Clec4a2, Clec4a3, Coro1a, Cotl1, Cpt1a, Crot, Csf1r, Csgalnact1, Ctdspl, Ctla2a, Cxcl9, Cyba, Cybb, Dact2, Dram1, Epha4, Eppk1,
Epsti1, Ethe1, Evi2a, Evi2b, Evl, Exosc3, Exph5, Fasn, Fcer1g, Fgf21, Fgl2, Flii, Frs3, Fxyd5, Gadd45g, Gadl1, Gbp2, Gcnt1, Ggta1, Gimap5, Gmfg, Gngt2, Gpr68, Gse1, Gtpbp4,
Gzma, Gzmk, Gzmm, Hck, Hcst, Hectd2, Helz2, Hopx, Hpcal1, Hpgd, Hpgds, Hs2st1, Hycc2, Hyls1, Ier3, Ifit3, Ifitm1, Igll2, Igsf6, Il18bp, Il2rb, Il2rg, Irf9, Isg15, Itgal,
Itgb2, Kcnj15, Kcnk5, Laptm5, Lck, Lcp2, Lgals3, Lilra5, LOC100910973, LOC100911030, LOC100912602, LOC290071, Lpxn, Lrp6, Ly86, Mpzl2, Mx2, Myc, Napsa, Nkg7, Oas1a, Parp14, Pde4b, Pdia5, Pira2,
Pla1a, Pla2g4a, Plau, Plscr1, Plvap, Pmepa1, Pou6f1, Ppp1r9b, Prf1, Prkcb, Prr12, PRSS43, Prtg, Prune2, Psmb10, Psmb8, PSME2B, Ptgs1, Ptn, Pycard, Rab30, Rac2, Rcbtb1, Rin2, Rnasel,
RT1-Ba, RT1-CE5, Rt1-ec2, S100a4, Sash3, Scd, Sds, Serpinb9, Sh3kbp1, Slc1a3, Slc25a25, Slc43a1, Slc7a7, Smad3, Snx10, Stac3, Tent5c, Tfec, Thoc5, Tifab, Tle1, Tmed3, Tnfaip8, Tnfaip8l2, TRBV29,
Tshz1, Ucp2, Unc93b1, Usp18, Vim, Wipf1, Wsb1, Xcl1, Zcchc7
